CRCGN009_HEPG2_24H:G06
Homo sapiens, Harmonizome dataset Carcinogenome Chemical Perturbation Carcinogenicity Signatures

mepyramine 1.24 um perturbation at 24 h in HEPG2 (Carcinogenome)

Set type: small molecule perturbation
Association: gene-small molecule perturbation associations by differential expression of gene following small molecule perturbation
Measurement: gene expression by L1000 assay

Increased expression (54):
PPARG, MAP7, AMDHD2, HERC6, RPP38, ABCC5, SQOR, NR1H2, AGL, HLA-DMA, MLLT11, PPP1R13B, HDGFL3, IKZF1, CYCS, PEX11A, TESK1, LRRC31, FZD7, RXYLT1, MAP3K4, NOSIP, CNPY3, GPER1, IKBKE,
LPAR2, CREB3L4, CHEK2, GATA2, HOXC6, TGFBR2, SLC27A3, NUDT9, PPP2R2D, DIPK1A, EVL, SRC, A1CF, MAP3K5, CD40, NUBP2, CLDN15, DPP4, MAGEC2, LILRB1, LMF2, GATA4, RAP2A, ANKRD44, ALDH18A1,
PRB2, ADH5, HAND1, DYRK3

Decreased expression (47):
- LDHD (lactate dehydrogenase D)
- CCNB2 (cyclin B2)
- FGFR4 (fibroblast growth factor receptor 4)
- HERPUD1 (homocysteine inducible ER protein with ubiquitin like domain 1)
- COG2 (component of oligomeric golgi complex 2)
- CD320 (CD320 molecule)
- PCNA (proliferating cell nuclear antigen)
- KDM3A (lysine demethylase 3A)
- POLR2I (RNA polymerase II subunit I)
- CDC20 (cell division cycle 20)
- NT5DC2 (5'-nucleotidase domain containing 2)
- CNDP2 (carnosine dipeptidase 2)
- ARID5B (AT-rich interaction domain 5B)
- CDKN1B (cyclin dependent kinase inhibitor 1B)
- NCK1 (NCK adaptor protein 1)
- NGRN (neugrin, neurite outgrowth associated)
- HACD3 (3-hydroxyacyl-CoA dehydratase 3)
- PKIG (cAMP-dependent protein kinase inhibitor gamma)
- SLC7A5 (solute carrier family 7 member 5)
- RPS4Y1 (ribosomal protein S4 Y-linked 1)
- GNAS (GNAS complex locus)
- HMGCS1 (3-hydroxy-3-methylglutaryl-CoA synthase 1)
- PRPF4 (pre-mRNA splicing tri-snRNP complex factor PRPF4)
- PLEKHJ1 (pleckstrin homology domain containing J1)
- DUSP11 (dual specificity phosphatase 11)
- CASP7 (caspase 7)
- DNTTIP2 (deoxynucleotidyltransferase terminal interacting protein 2)
- TLE1 (TLE family member 1, transcriptional corepressor)
- ATP6V1D (ATPase H+ transporting V1 subunit D)
- POMZP3 (POM121 and ZP3 fusion)
- OSBPL9 (oxysterol binding protein like 9)
- KYAT3 (kynurenine aminotransferase 3)
- HMG20B (high mobility group 20B)
- SLBP (stem-loop histone mRNA binding protein)
- RNF167 (ring finger protein 167)
- OXA1L (OXA1L mitochondrial inner membrane insertase)
- ATP5F1D (ATP synthase F1 subunit delta)
- LSM5 (LSM5 homolog, U6 small nuclear RNA and mRNA degradation associated)
- LSM7 (LSM7 homolog, U6 small nuclear RNA and mRNA degradation associated)
- GLOD4 (glyoxalase domain containing 4)
- TBCB (tubulin folding cofactor B)
- LAMA5 (laminin subunit alpha 5)
- ALDH4A1 (aldehyde dehydrogenase 4 family member A1)
- POLR2J3 (RNA polymerase II subunit J3)
- TMEM231 (transmembrane protein 231)
- LSM14A (LSM14A mRNA processing body assembly factor)
- TSPYL4 (TSPY like 4)
